Organism: Homo sapiens
Source: Enrichr library LINCS L1000 Chem Pert
Set type: genes differentially expressed after treatment with a drug or compound
Resource: https://clue.io/

Up-regulated or higher (44):
- EAPP (E2F associated phosphoprotein)
- BEX1 (brain expressed X-linked 1)
- NEBL (nebulette)
- RPL39L (ribosomal protein L39 like)
- COBL (cordon-bleu WH2 repeat protein)
- TSPAN7 (tetraspanin 7)
- GPX3 (glutathione peroxidase 3)
- PLS3 (plastin 3)
- TCFL5 (transcription factor like 5)
- NTS (neurotensin)
- STEAP1 (STEAP family member 1)
- HTATIP2 (HIV-1 Tat interactive protein 2)
- HSD17B4 (hydroxysteroid 17-beta dehydrogenase 4)
- SKP1 (S-phase kinase associated protein 1)
- TMSB15A (thymosin beta 15A)
- SORD (sorbitol dehydrogenase)
- ALCAM (activated leukocyte cell adhesion molecule)
- MTUS1 (microtubule associated scaffold protein 1)
- EIF1AY (eukaryotic translation initiation factor 1A Y-linked)
- MAB21L2 (mab-21 like 2)
- IDH2 (isocitrate dehydrogenase (NADP(+)) 2)
- NPR3 (natriuretic peptide receptor 3)
- COL3A1 (collagen type III alpha 1 chain)
- DNAJC12 (DnaJ heat shock protein family (Hsp40) member C12)
- RPS4Y1 (ribosomal protein S4 Y-linked 1)
- PSPH (phosphoserine phosphatase)
- AGR2 (anterior gradient 2, protein disulphide isomerase family member)
- CLEC11A (C-type lectin domain containing 11A)
- NUPR1 (nuclear protein 1, transcriptional regulator)
- PAPSS1 (3'-phosphoadenosine 5'-phosphosulfate synthase 1)
- HLA-DQA1 (major histocompatibility complex, class II, DQ alpha 1)
- TSPAN13 (tetraspanin 13)
- SLC4A4 (solute carrier family 4 member 4)
- EPCAM (epithelial cell adhesion molecule)
- COMP (cartilage oligomeric matrix protein)
- SERPINE2 (serpin family E member 2)
- TMEM47 (transmembrane protein 47)
- IDO1 (indoleamine 2,3-dioxygenase 1)
- CEACAM6 (CEA cell adhesion molecule 6)
- PCSK6 (proprotein convertase subtilisin/kexin type 6)
- HOXC6 (homeobox C6)
- DDX3Y (DEAD-box helicase 3 Y-linked)
- LYN (LYN proto-oncogene, Src family tyrosine kinase)
- TUSC3 (tumor suppressor candidate 3)

Down-regulated or lower (121):
- ADRB2 (adrenoceptor beta 2)
- AHR (aryl hydrocarbon receptor)
- APOLD1 (apolipoprotein L domain containing 1)
- ARID4B (AT-rich interaction domain 4B)
- AURKA (aurora kinase A)
- BAG5 (BAG cochaperone 5)
- BTG2 (BTG anti-proliferation factor 2)
- CCN1 (cellular communication network factor 1)
- CCNE1 (cyclin E1)
- CCNF (cyclin F)
- CD24 (CD24 molecule)
- CDC25A (cell division cycle 25A)
- CDC42EP4 (CDC42 effector protein 4)
- CDCA4 (cell division cycle associated 4)
- CDK5R1 (cyclin dependent kinase 5 regulatory subunit 1)
- CDKN1A (cyclin dependent kinase inhibitor 1A)
- CDKN1B (cyclin dependent kinase inhibitor 1B)
- CEBPB (CCAAT enhancer binding protein beta)
- CEBPD (CCAAT enhancer binding protein delta)
- CHERP (calcium homeostasis endoplasmic reticulum protein)
- CHIC2 (cysteine rich hydrophobic domain 2)
- CHST2 (carbohydrate sulfotransferase 2)
- CYP4B1 (cytochrome P450 family 4 subfamily B member 1)
- DDIT4 (DNA damage inducible transcript 4)
- DEPP1 (DEPP autophagy regulator 1)
- DHRS2 (dehydrogenase/reductase 2)
- DNAJA1 (DnaJ heat shock protein family (Hsp40) member A1)
- DNAJB1 (DnaJ heat shock protein family (Hsp40) member B1)
- DUSP1 (dual specificity phosphatase 1)
- DUSP4 (dual specificity phosphatase 4)
- DUSP5 (dual specificity phosphatase 5)
- DUSP6 (dual specificity phosphatase 6)
- DYRK2 (dual specificity tyrosine phosphorylation regulated kinase 2)
- EIF5 (eukaryotic translation initiation factor 5)
- ETS2 (ETS proto-oncogene 2, transcription factor)
- FASTKD5 (FASTK mitochondrial RNA regulator 5)
- FBXO34 (F-box protein 34)
- FOSL1 (FOS like 1, AP-1 transcription factor subunit)
- FOXO1 (forkhead box O1)
- FZD7 (frizzled class receptor 7)
- GADD45A (growth arrest and DNA damage inducible alpha)
- GDF15 (growth differentiation factor 15)
- GEM (GTP binding protein overexpressed in skeletal muscle)
- GSDME (gasdermin E)
- HES1 (hes family bHLH transcription factor 1)
- HOXA1 (homeobox A1)
- HOXA5 (homeobox A5)
- HSPH1 (heat shock protein family H (Hsp110) member 1)
- IER2 (immediate early response 2)
- IER3 (immediate early response 3)
- IER5 (immediate early response 5)
- INAVA (innate immunity activator)
- ISG20L2 (interferon stimulated exonuclease gene 20 like 2)
- JCHAIN (joining chain of multimeric IgA and IgM)
- JUN (Jun proto-oncogene, AP-1 transcription factor subunit)
- KCNE4 (potassium voltage-gated channel subfamily E regulatory subunit 4)
- KLF6 (KLF transcription factor 6)
- KRT14 (keratin 14)
- KYNU (kynureninase)
- LRIG1 (leucine rich repeats and immunoglobulin like domains 1)
- MAFF (MAF bZIP transcription factor F)
- MCL1 (MCL1 apoptosis regulator, BCL2 family member)
- MED13 (mediator complex subunit 13)
- MYC (MYC proto-oncogene, bHLH transcription factor)
- NET1 (neuroepithelial cell transforming 1)
- NFIL3 (nuclear factor, interleukin 3 regulated)
- NFKBIA (NFKB inhibitor alpha)
- NOP56 (NOP56 ribonucleoprotein)
- NOTCH2NLA (notch 2 N-terminal like A)
- NQO1 (NAD(P)H quinone dehydrogenase 1)
- NR4A3 (nuclear receptor subfamily 4 group A member 3)
- NRIP1 (nuclear receptor interacting protein 1)
- NXN (nucleoredoxin)
- NXT1 (nuclear transport factor 2 like export factor 1)
- PEG10 (paternally expressed 10)
- PHLDA1 (pleckstrin homology like domain family A member 1)
- PIK3R1 (phosphoinositide-3-kinase regulatory subunit 1)
- PLK2 (polo like kinase 2)
- POLR1C (RNA polymerase I and III subunit C)
- PPP1R10 (protein phosphatase 1 regulatory subunit 10)
- PRNP (prion protein (Kanno blood group))
- PTGDS (prostaglandin D2 synthase)
- PTGER4 (prostaglandin E receptor 4)
- PTN (pleiotrophin)
- RBM15 (RNA binding motif protein 15)
- RGS1 (regulator of G protein signaling 1)
- RGS2 (regulator of G protein signaling 2)
- RIN2 (Ras and Rab interactor 2)
- RPP38 (ribonuclease P/MRP subunit p38)
- RYBP (RING1 and YY1 binding protein)
- SCGB1D2 (secretoglobin family 1D member 2)
- SCGB2A2 (secretoglobin family 2A member 2)
- SERPINB2 (serpin family B member 2)
- SERPINE1 (serpin family E member 1)
- SERTAD2 (SERTA domain containing 2)
- SESN1 (sestrin 1)
- SGK1 (serum/glucocorticoid regulated kinase 1)
- SLC20A1 (solute carrier family 20 member 1)
- SLC30A1 (solute carrier family 30 member 1)
- SLC38A2 (solute carrier family 38 member 2)
- SNAI2 (snail family transcriptional repressor 2)
- SOX9 (SRY-box transcription factor 9)
- SPRY2 (sprouty RTK signaling antagonist 2)
- SUV39H1 (SUV39H1 histone lysine methyltransferase)
- TFAP2A (transcription factor AP-2 alpha)
- TFAP2C (transcription factor AP-2 gamma)
- TGFBR3 (transforming growth factor beta receptor 3)
- TIPARP (TCDD inducible poly(ADP-ribose) polymerase)
- TM4SF1 (transmembrane 4 L six family member 1)
- TNPO1 (transportin 1)
- TOP1 (DNA topoisomerase I)
- TP53BP2 (tumor protein p53 binding protein 2)
- TSC22D2 (TSC22 domain family member 2)
- WEE1 (WEE1 G2 checkpoint kinase)
- XBP1 (X-box binding protein 1)
- YTHDF1 (YTH N6-methyladenosine RNA binding protein F1)
- ZCCHC2 (zinc finger CCHC-type containing 2)
- ZFAND5 (zinc finger AN1-type containing 5)
- ZFP36 (ZFP36 zinc finger CCCH-type)
- ZFP36L1 (ZFP36 like 1 zinc finger CCCH-type)
- ZFP36L2 (ZFP36 like 2 zinc finger CCCH-type)

Set: LJP006 MCF10A 3H-PF-562271-10
